d-serine 71077 rat GSE10748 sample 3388
Rattus norvegicus, Enrichr library Drug Perturbations from GEO

Study: GSE10748
Set type: genes differentially expressed after treatment with a drug or compound
Resource: http://www.ncbi.nlm.nih.gov/geo/

Up-regulated or higher (443):
Tecr, Mdh1, Atp6ap1, Psma1, Canx, Ywhaq, Caly, Rab2a, Thy1, Arpc2, Mat2b, Mdh2, Glrx5, Ghitm, Atp6v1a, Rhoa, Atp6ap2, Eef1a2, Prkar1b, Rgs4, Rabac1, Ahcyl1, Stmn2, Septin5, Rpl22l1,
Coro2b, PMF31, Gpd1, Gabra1, Wfs1, Atp1a1, Sst, Dtd1, Camkk1, Syngr3, Uqcrfs1, Ftl1, Cops6, Stmn3, Bmerb1, Plcb1, Arf3, Zcchc18, Calm3, Morf4l1, Mmd2, Chgb, Dnaja2, Nckap1, Ywhae,
Clu, Pfn2, Rack1, Polr2m, Hpca, Snca, Bsg, Rps4x, Tspan3, Omg, Rbx1, H2az1, Eps15, Rit2, Jph3, Ube2l3, Mif, Prdx5, Ppp2r1a, Mmd, Sult1a1, Cplx1, Zwint, Itpr1, Hacd3,
Akr1a1, Cdc37, Syn1, Gucy1b1, Ppia, Prdx2, Tmx1, Gda, Sdhd, Gng3, Eif5a, Faim2, Tomm20, Hnrnpk, Dld, Vps35, Nalcn, Sdcbp, Sdha, Vdac1, Fam171b, Nap1l5, Pfkp, Prps1, Epdr1,
Cap2, Serinc1, Slc25a11, Rps2, Laptm4a, Rps14, Arl6ip5, Ppp2r2b, Rab3a, Mtch1, Cox5b, Slc17a7, Dctn5, Pak1, Maged1, Scp2, Slc4a10, Cnbp, Nsg2, Coxfa4, Rbbp7, Trappc1, Syn2, Ankrd46, Slc25a5,
Slc25a4, Atp6v0c, Cck, Slc6a15, Rps5, Add1, Bhlhe22, Akap11, Map2k1, Atp5pd, Jak1, Eno1, Nsg1, Tsc22d3, S100b, Svop, Pdhb, Rasgrp1, Rpl18, Psmb1, Idh3b, Ptgds, Serpini1, Tmem59, Fkbp3,
Pgam1, Nrsn1, Psma5, Rapgef2, Scoc, Rplp0, Cycs, Psmb2, Gabarapl2, Ctxn1, Psmd6, Dnm1l, Hsbp1, Gpr158, LOC678880, Vdac3, Rtn4, Eef1a1, Pcmt1, Rnasek, Tpi1, Vsnl1, Pja1, Ap2m1, Nrcam,
Smim7, Ppa1, Baalc, Nsf, Wdr83os, Stxbp1, Gprasp1, Ypel5, Slc24a2, Napg, Ube2d3, Trim32, Slc1a3, Atp6v1c1, Tusc3, Rab11b, Zer1, Aars1, Snu13, Sdhc, Aldoc, Arf1, Map1lc3b, Atp6v1d, Ube2e3,
LOC363306, Rps3, Ly6e, Dynll2, Cnrip1, Calm2, App, Sumo2, Rps2-ps42, Rnf14, Nefl, Atp6v1f, Vps41, Map1b, Coa3, Oaz1, Mt2, Ppme1, Map2, Cyc1, Mrfap1, Habp4, Mapk1, Sptbn2, Dnajc6,
Eef1g, Snrpn, Ppp1ca, Rpl3, Ywhah, Nedd8, Ndn, Cacng3, Pcsk1n, Astn1, Ap2b1, Ncdn, Amph, Prdx6, Fbxw11, Prkcb, Dazap2, Glo1, Ncald, Atp6v0e2, Cyfip2, Eif3e, Plekhb2, Ctss, Tmem35a,
Slc25a3, Mrpl3, Gapdh, Tmbim6, Cacna2d3, Arpc5, Dctn3, Rpl4, Gdi1, Atp5pb, Rab18, Pin1, Cox8a, Sgk1, Scg5, Syt1, Eef1b2, Prepl, Psmb7, Apc2, Hnrnpa3, Arl8b, Cap1, Pebp1, Gnai1,
Ids, Atp6v1b2, Psap, Resp18, Atp6v0d1, Disp2, Nop10, Ppp2cb, Tmx2, Myl6, Got1, LOC501091, Ndufv1, Syt4, Cdc42, Nbea, Cfl1, Stx1a, Ran, Pafah1b1, Rnf4, Vapa, Pde2a, Psmb4, Gpi,
Fgf13, Elmod1, Nrn1, Itm2c, Pkm, Napa, Bcat1, Htra1, Vdac2, Stmn4, Ptprn2, Arpp19, Sumo1, Aco2, Calb1, Cdc50a, Mrpl55, Ywhaz, Rapgef5, C1qa, Eif4g2-ps1, Tspan7, Pi4ka, Usp14, Ndufb11,
Ola1, Sec23a, Ppp1r2, Glul, Uqcrh, Ctsb, Snap91, Psmc2, Dpysl2, Rnf227, Rap1gap2, Sod1, Rad23b, Ndufa8, Dctn1, Tmem178b, Skp1, Csnk2b, Trim2, Rpl17, Tomm70, Usp9x, Tmsb10, Atp5f1a, Scg3,
Rpl29, Atp5mc2, Rpl15, Arl1, Bnip3, Selenof, Dnm1, Fam107a, Prkcg, Fkbp1a, Eif4h, Rpl10, Morf4l2, Selenop, Rab6a, Zfr, Selenow, Tmx4, Timm23, Pgk1, Dnajc5, Atp1a3, Atp5mc1, Gdi2, Hpcal4,
Vps28, Crym, Uchl1, Park7, Sub1, Oxct1, Cox6a1, Dnajc27, Dnaja1, Rps16, Hspa12a, Rab6b, Mapk9, Glrb, Uqcrc2, Isca1, Enc1, Idh3g, Cox4i1, G3bp2, Ctsd, Cs, Atp6v1h, Prkacb, Capza2,
Eif3f, Ldha, Atp6v1g2, Tspyl4, Mgst3, Prpf8, Cd47, LOC683751, Atp5f1c, Hectd4, Esd, Gabarapl1, Tagln3, Ociad1, Gng2, Cmas, Ddn, Rac1, Saraf, Tuba1c, Aldoa, Rpl11, Hprt1, Ndrg4, Tmem59l,
Atp6v1e1, Atp5mg, Hspd1, Bud31, Brinp1, Rtn3, Ccn3, Dynll1, Prnp, Vip, Stub1, Bbln, Rpl6, Clta, Srp14, Foxg1, Hadhb, Ap1s1

Down-regulated or lower (157):
Abi2, Alcam, Aplp1, Apod, Aqp4, Atp2b1, Atp5f1e, Atxn2, Bcas1, Bcl11b, Brsk1, Calm1, Camk2a, Camta1, Ccni, Cdh22, Cldn11, Cnp, Cox7b, Cpe, Ctnnd2, Cttnbp2, Cxxc5, Dbndd2, Egr1,
Eif1, Eno2, Enpp2, Evi2a, Fabp7, Fth1, Gfap, Gltp, Gnas, Gnb1, Gpm6a, Gpm6b, Gpr37, Gria2, Grm3, Gsn, HBA1, Hbb-b1, Hmgn1, Hmgn3, Hnrnpl, Hsp90aa1, Hspa8, Ina, Itih3,
Kmt2e, Kras, Lamp2, LOC100362049, LOC100363838, LOC100912093, Sox2, LOC100912727, Cfap20dc, Rpl37a-ps12, Zfp106, Lpar1, Mag, Mal, Map1lc3a, Mbp, Mef2c, Meis2, Mobp, Mog, mt-Co1, mt-Co2, mt-Cytb, mt-Nd1, mt-Nd2,
mt-Nd3, Mt3, Myo5a, Ndufa1, Ndufb9, Nptn, Ca2, Nxf1, Olfm1, Olig1, Opalin, Pbx3, Pcbp2, Pcp4, Pde10a, Penk, Phactr1, Pja2, Plekhb1, Plp1, Ppp3ca, Ptn, Ptpn5, Qki, Rnf44,
Rpl13a, Rpl19, Rpl22, Rpl23, Rpl23a, Rpl26, Rpl27a, Rpl28, Rpl30, Rpl31, Rpl32, Rpl35, Rpl37, Rpl38, Rpl9, Rplp1, Rps18, Rps19, Rps21, Rps23, Rps24, Rps27, Rps28, Rps29, Rps8,
S100a13, Scn4b, Septin4, Serbp1, Set, Sfxn5, Slc12a2, Slc17a6, Slc38a2, Snap25, Snhg11, Srrm2, Strn3, Sv2b, Tcf4, Tf, Tmcc2, Tmsb4x, Tpt1, Trak2, Ttll7, Ttr, Ttyh1, Tubb2a, Uba52,
Ubb, Ubn2, Uqcrq, Wscd1, Ybx1, Ywhag, Zdhhc20
